Organism: Mus musculus
Source: Enrichr library Drug Perturbations from GEO
Set type: genes differentially expressed after treatment with a drug or compound
Resource: http://www.ncbi.nlm.nih.gov/geo/

Up-regulated or higher (363):
Cmas, Stmn2, Syn2, Pebp1, Pcbp1, Crmp1, Cracdl, Fam171b, Myrip, Cck, Mela, Gars1, Dazap2, Gpm6b, Ndufb3, Glud1, Eef1a1, Vxn, Actr10, Slc25a46, Dmxl2, Tubb2b, Ndufs2, Rab5a, Uqcrc2,
Gabra1, Ppp3ca, Plcxd2, Bex1, Calb1, Akr1a1, Tafa2, Tuba1a, Syp, Ccndbp1, Vsnl1, Rgs7, Ndufb5, Cdk17, Prdx2, Tspan13, Hsp90ab1, Pld3, Mrpl3, Dctn3, App, Cep19, Tmx4, Rpl3, AK010878,
Tmem130, Dynlt3, Sybu, Map2k1, RAB1, Slc25a4, Atl1, Hint1, GM3601, Oat, Hsp90b1, Synj1, Uba2, Uba1, Uchl1, Stx12, Prps2, Laptm4b, Rtn3, Tmx2, Ubr3, Cyc1, Srp54a, Hprt1, Cap2, Psma2,
Psmd14, Ndufs1, Uba3, Gnb2, Igip, Slc25a3, Cpne6, Rpl23, Tuba4a, Fhip2b, Psmc2, Atp5pf, Rab11a, Capza2, Ttll7, Cnbp, Ap1s2, Cyb5a, Hspd1, H2az1, Psmd2, Crym, Fkbp1a, Kifbp, Rgs17,
Mapk1, Cfdp1, Chn1, Pcp4, Pfkm, Rpn1, Rpl4, Atp5f1b, Stxbp1, Clstn1, Serpini1, Fam81a, Foxg1, Psma3, Ndfip1, Pak1, Slc2a13, Zcchc18, Pdcd5, Atp6v1c1, Vdac3, Nbea, Ppm1h, Gdi1, Mef2c,
Atp6v1a, Rap1gap2, Lrp11, Rapgef2, Spryd7, Nefl, Fabp5, Osbpl1a, Slc39a10, G3bp2, Bhlhe22, Pitpna, Timm17a, Tusc3, Tspan7, Adnp, Ddn, Nkiras1, Rtca, Ywhae, Sdha, Dnm1, Gm11847, Nckap1, Pls3,
Pgm2l1, Psap, Cct5, Gde1, Atp2a2, Rasl11b, Hsph1, Zbtb18, Dhx15, Cep170b, Gabarapl1, Cct6a, Bhlhb9, Atp1b1, Eif1b, Btbd10, Gpm6a, Nptn, Sparcl1, Nudc, Trim32, Ndufa9, Nsf, Negr1, Asns,
Mlf2, Mrfap1, Ube2d3, Slc24a3, Atp6v1h, Atp6v0d1, Mal2, Polr2b, Ywhah, Atp6v0c, Rit2, Maged1, Slc12a5, Tspyl4, Aldoc, Fgf13, Ik, Tspan3, Cs, Usp32, Cadps, Mat2b, Tspyl1, Scg5, Elmod1,
Rasgrp1, Acot10, R3hdm1, Cct7, Cacybp, Mcts1, Atp1a1, Rab6a, Cpe, Pgam1, Zranb2, Ndufa1, Psmc5, Amph, Atp6v0b, Suclg1, Strn4, Eid1, Ppia, Sqstm1, Tagln3, Ap3s1, Psmb7, Atp6ap2, Pink1,
Nrn1, Klc1, Itm2b, Msantd4, Idh3a, Gap43, Sumo2, Gm6788, Prnp, Ube2e3, Pfn2, Acot7, Sptan1, Gda, Wbp2, Ngef, Sucla2, Nap1l2, Thy1, Ap2m1, Dnaja1, Cntn1, 3930401B19Rik, Vti1b, Khdrbs3,
Gpi1, Tpi1, Yaf2, Snap91, Eno2, Dnajc8, Vdac2, Ppp3r1, Ankrd46, Psmd12, Atp6ap1, Rheb, Arl6, Sh3gl2, Tecr, Pnma8a, Rab2a, Psmb4, Ghitm, Fth1, Higd2a, Fbxo25, Rtn4, Arxes2, Dync1i1,
Bnip3, BC094435, Bex2, Dzank1, Nars1, Gm5526, Kpna2, Acot9, Rrp1, Rtn1, Cdipt, 9630041G16Rik, Idh3g, Fabp7, Mllt11, Emc2, Clu, Chgb, Itm2c, Snx3, Ndufs3, Aldoa, Dcaf12l1, Sub1, Nae1,
Aplp1, Arf3, Cycs, 2900054C01Rik, Actr3, Ywhaq, Pgrmc1, Noct, Sult4a1, Nsg2, Glrb, Coq7, Ran, Rpl31-ps17, Serinc1, Lancl1, Tceal9, Bmerb1, Zwint, Klhdc2, Uqcrfs1, Ube2e1, Adgrb3, Smim48, Atp6v1d,
Tubb3, Msl3, Saraf, Penk, Cnrip1, Got1, Rprm, Syn1, Rpl15, Olfm1, Fkbp3, Tcp1, C78339, Hdac2, Atp6v1g2, Tmem178, Rps3a1, Gapdh, Snca, Nme1, Atp6v0e2, Cmpk1, Phyh, E430024C06RIK, Nap1l5,
Ppp2ca, Pkm, Dner, Gad1, Enc1, Eef1e1, Smim13, Sytl2, Hp1bp3, Atp5mk, Gnai1, Elp2

Down-regulated or lower (237):
1200015M12Rik, Actb, Anxa3, Arglu1, Arl3, Atp5f1d, Atp5f1e, Atp5me, Atp5mf, Atp5po, Camk2n1, Camkk2, Capza1, Cdk2ap1, Chchd10, Ckb, Clic4, Cnn2, Cope, Coro1a, Cox4i1, Cox6a1, Cplx2, Crabp2, Cryab,
Ctu2, Ctxn3, Dapl1, Dbp, Dcaf6, Ddit4, Ddt, Ddx54, Dgkz, Cit, Dusp1, Dynlrb1, Dynlt1a, Edf1, Eef1a2, Eftud2, Egr1, Egr2, Eif3g, Eif3i, Eif3k, Eif4a2, Elob, Ewsr1, Fau,
Fdx1, Fnta, Fos, Foxc2, Foxd1, Gjb2, Gm10221, Gm10268, Gm10269, Gm10293, Gm10335, Gm10709, Gm11702, Gm12481, Gm16409, GM19558, GM20253, Gm2710, Gm3150, Gm5805, Gm8203, Gpx1, Gpx4, Gsk3a, H1f2,
H2bc4, H3f3b, Hars1, Hba-a2, Hbb-b1, Hmgn1, Hnrnpa3, Hnrnpul1, Homer1, Hspb1, Id1, Jdp2, Jund, Kctd17, Klf4, Lamtor1, Lamtor5, Lgals1, LOC100044627, LOC100048552, LOC100503055, LOC100503721, LOC630855, Mat2a, Mdh2,
Mgp, Mgst3, Morf4l1-ps1, Mrpl52, Mrps24, Myl12a, Naca, Ndrg1, Ndufa11, Ndufa13, Ndufb10, Ndufb11, Ndufb7, Ndufb9, Ndufs7, Ndufs8, Ndufv3, Nfix, Nme2, Nnat, Arc, Cnp, Nr4a1, Nudt16l1, Nupr1,
Nutf2, Oaz1, Id3, Pam16, Pdcd4, Pfdn1, Pgd, Phactr1, Phlda1, Phldb2, Pkig, Polr2i, Ppfia3, Ppp1r1a, Prdx1, Prelid1, Prkaca, Psmb3, Ptgds, Rbp1, Rdh5, Rdx, Rfk, Rnaseh2c, Romo1,
Rpl10, Rpl10a, Rpl11, Rpl12, Rpl13, Rpl13a, Rpl14, Rpl17, Rpl17-ps10, Rpl18, Rpl18a, Rpl19, Rpl22, Rpl23a, Rpl24, Rpl26, Rpl27, Rpl27a, Rpl28, Rpl34, Rpl35, Rpl35a, Rpl36, Rpl36al, Rpl37a,
Rpl37rt, Rpl38, Rpl39, Rpl41, Rpl9, Rplp0, Rplp1, Rplp2, Rps10, Rps11, Rps12, Rps13, Rps14, Rps15, Rps16-ps2, Rps18-ps6, Rps20, Rps21, Rps23, Rps27a, Rps27rt, Rps28, Rps29, Rps8, Rps9,
Rpsa, Rxrb, S100a11, S100a6, Scand1, Sdhb, Sec61g, Selenop, Selenow, Sem1, Serf2, Sgk1, Snrnp40, Snrpb, Snrpd2, Snx17, Sptssa, Sult1a1, Supt5, Taf9-ps, Tgtp1, Timm13, Tma7, Tmsb10, Tpm4,
Trappc2l, Tuba1b, Twf2, Ubb-ps, Ubc, Uba52, Uqcc2, Uqcc5, Vdac1, Vim, Ybx3, Zic1

Set: fluoxetine DB00472 mouse GSE35765 sample 2500
Study: GSE35765
